Organism: Homo sapiens
Source: Harmonizome dataset LINCS L1000 CMAP CRISPR Knockout Consensus Signatures
Set type: gene perturbation
Association: gene-gene associations by differential expression of gene A following perturbation of gene B
Measurement: gene expression by L1000 assay

Increased expression (249):
LTF, TM4SF1, G0S2, A2M, PLBD1, SYNGR3, MGP, SERPINA3, USP7, AZGP1, KRT15, GABRP, MT1X, PLTP, PLAUR, SERPINF1, LCN2, CFB, FCER1G, DLK1, CHI3L1, SLC25A14, ALDH1A1, MAGEA3, CHI3L2,
SYNE3, TSPYL5, MDK, PROM1, MLF1, CCN2, CYBA, C3, COL6A2, CYP1B1, APOC1, HLA-DQA1, MMP7, FCGRT, POU2AF1, TBCD, MXRA7, NID2, RARRES1, PEG3, COX7A1, C1QB, CPM, MMP9, RGCC,
ITM2A, SYNM, SLC43A3, APOD, CP, PCOLCE, EMP1, C1S, KLHL21, LAPTM5, FXYD5, NIBAN1, RTN1, CCL4, MAGEA12, ARMCX2, PDLIM4, NID1, DEFB1, SLA, SLC2A3, SNX10, ICAM2, MAGEH1, GPRC5B,
NRIP3, STAT5A, AGT, TNFAIP3, COCH, SFRP4, CTSK, ATP6V0E2, ZSCAN18, SIRT3, COL6A1, EFHD1, SRPX, SFRP1, MZB1, NES, KRT14, APOBEC3B, AEBP1, CHP1, DRC9, MPP1, PLXDC1, RCAN1, TSPO,
KLHL2, NPY, PDE4DIP, COL1A2, ADAMTS1, NUPR1, ASPN, SORBS2, TMEM131L, ARHGDIB, AK1, GSDME, PRKCA, SLC17A9, ARHGEF6, KLF2, ACSL1, FCGR2A, GPX3, RGS10, CD8A, CES1, POSTN, INHBA, BGN,
SIDT2, AMPD3, LAMA2, PER1, PDGFRL, CLEC11A, TRPV2, STEAP3, SLC39A4, PLAAT3, CBS, WFDC2, GLUL, TMSB15A, COL3A1, KIF13B, TPST1, CHPT1, IFITM2, MIA, DCXR, TRPS1, CD14, SPRY1, ANPEP,
IFITM3, SH2B3, BAMBI, PRPF8, BEX4, TSPAN8, CASP10, NBL1, MICAL1, STEAP1, HCLS1, C2, AKAP12, VWA1, PLAAT4, TPPP3, COL6A3, RRAGD, RGS4, MXRA5, GIMAP5, KDELR3, MAGED1, GSAP, ITGB2,
WDR7, PBX3, CHD7, CTSZ, NOTCH3, IL1B, SERPING1, C3AR1, C5AR1, H2AX, TNS1, DEPP1, ZIC1, GEM, SERPINA1, OLFML2B, NIPSNAP2, HAMP, STC1, GMFG, VWA5A, CHST15, TBC1D1, PRKAR2B, TCN1,
IGLL1, YBX3, MAFB, COL5A2, TMEM255A, SVIL, LEF1, TMOD1, RPS4Y1, SORBS1, MT1E, ATRN, PITX3, ITGAM, ISLR, CFH, MYH10, C2CD5, MAL, SOX9, CD74, TRIP6, FAM171A1, EIF4A3, CAPG,
MAZ, PFN2, LILRB4, UCHL1, RTN3, ACADVL, PADI2, CD81, SELPLG, GIMAP6, CDK2AP1, HSPA1A, MT1F, IQCK, RUNX1, LCP1, APOC2, HMGA1, HAUS4, CHRDL1, SOX10, SOD2, TACSTD2, SCPEP1

Decreased expression (250):
GAPDH, MAP7, DNAJA3, CASP2, HBB, IFI6, ZDHHC6, EPHB2, EIF2S3, NFATC3, NVL, SCGB1D2, GJA1, TIMM9, RGS13, PRDX2, HOXB6, AKR1C3, SPINK2, SLC30A1, PGAM1, SH3YL1, SLC38A1, SLC39A8, DACH1,
TOX3, EGLN3, FABP1, HPGD, MPO, SRP9, KRT20, ACKR3, SEMA6A, CCNB1, MYCN, MS4A1, PAK1, ARNT2, DCPH1, AMMECR1, SLC26A3, CPA3, PHACTR2, TBL1XR1, CXADR, TDP2, MID1, SORL1, DUSP11,
HOPX, AMIGO2, COL4A6, CEMIP, HNRNPL, NDNF, NUTF2, SLC17A3, MN1, CEACAM6, FOXF1, GPR87, COL4A5, CXCL14, TPD52L1, GUSBP3, CNIH4, TXN, COMMD8, HOXB5, ATG3, DSE, TNFSF4, SPINK4, NPR3,
COL4A3, CD46, IGF2BP3, CDH17, PKP2, NOX1, RAD23B, MUC2, CEACAM5, RAB32, DENND1B, EZR, HSD17B2, MPHOSPH8, PPP2R5E, SLC38A2, THBS1, CCN3, CGA, FAM162A, C7, NPIPB3, UGT2B17, GSTA1, CALD1,
CAPN2, COXFA4, CARMIL1, DAAM1, KHDRBS3, IL20RA, ELOB, EPB41L4B, IMPA2, SERINC5, FZD5, PPBP, ESRP1, SLC1A1, DTX4, SPINK1, LTBP1, HMGCS2, PSMA2, PEX3, HOXB7, RNF125, TIGAR, SLC6A8, CLCA4,
PTPN13, FZD6, DKFZP586I1420, GPA33, FLRT3, CELSR1, DDX17, HSPA5, RBBP7, ZNF611, PLCB4, TMPRSS4, ORC1, CSTA, HINT1, SLCO1B3, SLC27A2, CAMK2N1, FERMT1, GPX2, TSPAN13, UQCR11, HMOX1, SCD5, VPS35,
PPA1, ADAT1, AP5M1, IL18, CDC42EP3, CCNG2, SDC4, MCL1, BANK1, CANX, SLC25A46, UPK1B, CADM1, GUCY2C, MATN2, PDZK1, REL, MEP1A, AOX1, TSC22D1, CCND2, MTERF3, DPP8, CHN1, CST6,
CKS2, MTCL1, ALDH1B1, ACTR10, CPS1, NEDD9, FAM13B, LRRC19, TNS3, RPL36, ZNF721, CYP17A1, FOXF2, GTF2H2B, STX3, IFI27, DNMT3A, COMMD10, COA4, AOC1, HAL, ERAP2, CYP39A1, CLC, AKAP11,
TRAF5, ENPP2, OSBPL10, ZNF160, OLFM1, UBE2E1, ATP5MG, ZNF200, CNOT8, MRPL42, CYP2J2, PTGER4, EREG, PFDN4, UPK1A, ARHGEF12, PSG5, PERP, AHSP, ACE2, SERPINB5, PAWR, CPOX, ATP6V1G1, H2BC5,
COX7B, TMEM63A, OLA1, STK17A, PSMA3, HAVCR1, SLC34A2, APEX1, A1CF, ATP5F1C, PPA2, CYP2B6, SSR3, MRPL13, SORD, ARPC2, ACP1, KRCC1, EAF2, FAM120A, NEBL, CRIM1, CA2, CA4, PIP5K1B

Gene list: UHRF1
ubiquitin-like with PHD and ring finger domains 1. This gene encodes a member of a subfamily of RING-finger type E3 ubiquitin ligases. The protein binds to specific DNA sequences, and recruits a histone deacetylase to regulate gene expression. Its expression peaks at late G1 phase and continues during G2 and M phases of the cell cycle. It plays a major role in the G1/S transition by regulating topoisomerase IIalpha and retinoblastoma gene expression, and functions in the p53-dependent DNA damage checkpoint. It is regarded as a hub protein for the integration of epigenetic information. This gene is up-regulated in various cancers, and it is therefore considered to be a therapeutic target. Multiple transcript variants encoding different isoforms have been found for this gene. A related pseudogene exists on chromosome 12. [provided by RefSeq, Feb 2014] (NCBI Entrez Gene Database, 29128)
Link: https://ncbi.nlm.nih.gov/gene/29128
